Gene list: GSE156067 PCOS 3D Hs SubcutAdipose
Species: Homo sapiens
Database: Enrichr library Diabetes Perturbations GEO 2022
Study: GSE156067
Set type: genes differentially expressed in disease samples or models against controls
Resource: https://appyters.maayanlab.cloud/#/Gene_Expression_T2D_Signatures

Down-regulated or lower (181):
CIDEC, PFKFB1, TMC6, KCNIP2, AVPR1A, KLF14, CYP4F22, RXRG, CYP1A1, RAB6C, LIPE, SH2D3C, TSPAN13, ACHE, AOC2, NR1I3, SDK1, NHLH1, CLMN, AOC3, MT3, DIO3, FGR, CA2, DISP2,
ARL14EPL, SRCIN1, LVRN, SLC19A3, SCD, ABCB11, BBOX1, RP1, PDE8B, FABP4, PKP3, ADIPOQ, CLDN19, ZSWIM2, SCN4A, PWP2, LY9, FABP5, FGFBP2, HOOK1, APCDD1, LPL, MMP10, SNX10, EFNA1,
THRSP, STK32A, MLXIPL, ITIH1, MRAP, AQP7, C7, TSLP, CKMT1B, NPIPB6, HP, ZNF816-ZNF321P, UNC5C, FGFR2, RBPMS2, IL18RAP, CMKLR1, CITED1, PDE3B, TMEM132C, GPD1, DOC2B, CHST1, ZBED3, CNTFR,
KLRF1, S100B, RBP4, SFRP2, ATP1A2, PNPLA2, APOC1, HOXB8, ITIH5, ITGA7, CHST4, GPBAR1, GPT, NDRG2, APOE, CPB1, SLC25A18, SH2D2A, CEBPA, ABCB4, REM1, GYG2, FASN, PNPLA3, PDZD2,
RAC3, PRKAR2B, NTRK1, ASPNAT, PSG5, DGAT2, ZNF727, NPIPA2, ACACB, TP53TG3B, KCNK3, LRRC8B, KIAA0040, TSHR, AQP3, PEG3, PSG1, ACVR1C, PCK1, CALB2, ZFP92, BCKDHA, CD83, UPP2, FOXN4,
SEMA3G, PLIN1, CKMT2, KLB, TENM2, MAGEA4, NNAT, LGALS12, FNDC11, MAPK4, GIPC3, MOGAT1, SARDH, GIPR, CPLX1, HPGD, PLIN4, GPR75-ASB3, TMEM37, PLXNB3, AS3MT, NRG2, SPDYE6, JAG2, FCER1G,
MMP12, CRACR2B, ZP1, CHL1, NRARP, CA3, CES1, PIM3, CIDEA, MMP28, AZGP1, ADAMTS18, NPPC, FGD3, SLC2A4, HCAR2, SLCO4C1, CKMT1A, MESP1, PLIN5, MGAT3, PCDH19, F5, CA4, G0S2,
DHRS9, ZNF711, PALMD, PPP1R1A, MAOB, ALDH1L1
